Organism: Rattus norvegicus
Source: Enrichr library DrugMatrix
Set type: genes differentially expressed in rat or human cells and tissues after a compound
Resource: https://ntp.niehs.nih.gov/drugmatrix/

Up-regulated or higher (318):
A2m, Abhd2, Acaa2, Acadl, Acadvl, Acbd6, Adsl, Aif1, Akap17a, Akr1a1, Akr7a3, Alad, Amfr, Ang, Ap2m1, Apcs, Apoa1, Apoa2, Apoa5, Apoe, Apol9a, As3mt, Asgr1, Aspg, Atp5f1a,
Atp5mc3, Atp5mf, Bri3, Bud31, C13h1orf115, C1qa, C1qb, C1qbp, C1qc, C2, C3, C4bpb, Ca5a, Calm2, Cars1, Cavin3, Ccdc47, Ccl6, Cd302, Cdo1, Cdv3l1, Cfap20, Cfi, Cfl1, Chchd3,
Chd7, Chdh, Chmp5, Churc1, Cib2, Cisd3, Clta, Cops4, Coq3, Coq9, Cox19, Cox5a, Cp, Cpn1, Cpt1a, Cr1l, Csad, Ctsl, Cxcl1, Cyp1a2, Cyp2c6, Cyp7a1, Decr1, Depp1, Echdc2,
Eci3, Eef1b2, Eif3g, Eif3h, Eif4a1, Emc10, Emc3, Ephx2, Esd, Etfb, Exosc4, F10, Fabp1, Fads2, Fahd2a, Fam98a, Fbxw5, Fcgrt, Fcna, Fetub, Fgb, Fh, Fmo5, Fth1, Fuca1,
Fyttd1, Galnt2, Gars1, Gcgr, Gdf15, Glrx3, Glul, Grpel1, Gstt3, Hao2, Hdip1, Hexa, Hmgb1, Hmgn1, Hnrnpk, Hnrnpm, Hp, Hprt1, Hsd17b2, Hspa8, Hypk, Ifit3, Irak1, Irf2bpl, Irf7,
Irf9, Itih3, Itih4, Itpa, Jade1, Jak3, Jtb, Kdelr2, Klf6, Klf9, Pnp, Klkb1, Lcn2, Lgals3, Lipc, Lmbrd1, LOC100910973, Lrg1, Lrpprc, Luc7l2, Macroh2a1, Mat1a, Mbl1, Mdh2, Mfsd2a,
Mgat4b, Mmp14, Mpst, Mrpl17, Mrpl27, Mrpl28, Mrpl43, Mrps35, Mtarc2, Mtss1, Mxd4, Myh9, Naxd, Ndufa3, Ndufa5, Ndufb11, Ndufs2, Ndufs6, Net1, Nherf1, Nlgn2, Nme2, Nop53, Npc2, Nqo1,
Nrbp2, Nsa2, Nsun2, Nupr1, Oas1k, Oasl, Orm1, Os9, Osbpl9, Osgin1, Ostf1, Pabir1, Papss2, Park7, Pck1, Pcolce, Pdlim1, Pgam1, Pgcka1, Phpt1, Pigr, Plaat3, Plac8, Plbd2, Pnpla2,
Pon2, Popdc2, Ppcs, Prdx2, Prelid1, Prodh2, Prxl2b, Psat1, Psma2, Psma4, Psma5, Psma6, Psmb3, Psmb4, Psmc1, Psmc4, Psmd4, Psme1, Psme2, Ptcd3, Pts, Pttg1ip, Pxmp2, Rab11a, Rab17,
Rack1, Ran, Rbbp7, Rbp1, Reep6, Retreg1, RGD1309362, RGD1561181, RGD1564906, Rnaset2, Rnf10, Rpl10, Rpl10a, Rpl12, Rpl21, Rpl23, Rpl29, Rpl32, Rpl35a, Rps11, Rps15, Rps17, Rps19, Rps20, Rps3a,
Rps5, Rps6, Rps7-ps20, Rps8, Rrbp1, S100a9, Samd9, Sar1b, Sars1, Scarb1, Sdc2, Sdf4, Sec11c, Selenoh, Selenow, Sephs2, Serpina10, Serpina3n, Serping1, Slc22a7, Slc26a8, Smpd1, Smpdl3a, Snrnp25, Snrpel1,
Sod1, Son, Sorbs1, Sparc, Spp2, Srd5a1, Stap2, Stat3, Stmn1, Sult1a1, Sult2a1, Tacr1, Tars1, Tcp1, Tgoln2, Timm8a1, Tmed9, Tmem150a, Tmem50a, Tnfrsf1a, Tpt1, Trak1, Tyrobp, Ube2g2, Ube2l6,
Ubl3, Ugp2, Upb1, Uqcrh, Urah, Urod, Use1, Usp18, Vdac2, Vdac3, Vim, Vtn, Wbp1l, Wsb2, Xylb, Yars1, Zc3h15-ps3, Zeb1

Down-regulated or lower (282):
Ugdh, Enpp3, Cyp2f4, Mcee, Dhtkd1, Cyp3a23-3a1, Abhd14b, Glyatl2, Phb2, Fbxo9, Pfdn1, Mrpl9, Tmem223, Dnase1l3, Cops9, Pold4, Akr1d1, Mal2, Aldh3a2, HSD3B, LOC100125365, Pgap6, Echs1, Acsl4, G6pc1,
Ivd, Txn1, Mst1, Ppp1r3c, Ccdc12, Cyp2c11, Cpb2, Cnot8, Cyb5a, Nudt4, Abhd8, RT1-Da, Adra2b, Nap1l4, Kgd4, Cdh17, Marchf6, Oaf, Chst10, Pmpca, Baat, Ahcy, Gda, Rps10, Cpq,
Pah, Mrps14, Acly, Isca2, Dlc1, Slc40a1, Otc, Pfdn5, Asic3, Rmnd5a, Tsc22d1, Cyp2e1, Nfib, Snw1, Lman1, Mgmt, Fads1, Tmem53, Fasn, Tmem176a, LOC120101643, Crem, Vmp1, Tsku, Mrpl53,
Cycs, Amacr, Dpys, Ces1c, Tmed2, Akap4, Abtb2, Clpx, Copb2, Sdf2l1, C18h18orf32, Gc, Slco1a1, Gstm1, Gsta3, Ethe1, Azgp1, Lage3, Pecr, Ctsc, Ephx1, Tmpo, Hsd17b10, Bet1, Abcb11, Slc27a2,
Ugt2b15, Slc10a1, Sccpdh, Atp5mc2, Khk, Avpr1a, Ppa1, Sigmar1, Wfdc2, Tmbim6, Smad5, Gclc, Selenbp1, Rcbtb2, Bsg, Ei24, Dpp4, Ldha, Copz1, Akr1c14, Ldhal1, Stac3, Napa, Eif5, Ppp1ca,
Plg, G0s2, UGT1A6, Prph, Rnase4, Serpind1, Lamtor2, Cyp2a2, Tat, Hibadh, Cpeb4, Gckr, Tst, Shmt2, Pmvk, Vkorc1, Cdh1, Nipsnap1, Nsdhl, Dstn, Sert1, Selenop, Comt, Hacl1, Chka,
Kmo, Pgm2, Cdc50a, Arhgef19, Sult1e1, Uqcrc2, Hspa5, Kcna2, C4bpa, Jpt2, Mtarc1, Immt, Prdx4, Notch2, Cth, Tfrc, Cyp3a18, Nfe2l2, Kdelr1, Pgrmc1, Aox1, Mrps5, Srsf11, Hsd17b12, Usp38,
Lamp2, Stmp1, Txnip, Cyp2c22, Pnrc1, Slc37a4, Msrb1, Tln1, Cisd1, Rarres2, Txndc12, Crot, Lamtor1, Dpyd, Cyp51, Enpep, Arf5, Ndufb8, Gjb1, Pon1, Mrps24, Tmem205, Msmo1, Hal, Rpsa,
Mrpl32, Cd74, Rnls, Ssx2ip, Cxcl12, C9, Hspe1, Pdia4, Scp2, Slc34a2, Clic2, Tln2, Mgst1, Galnt11, Sc5d, Sdhb, Glod5, Kynu, Rida, Abi1, Araf, Phlda3, Ibsp, Dab2ip, Acads,
Mrps16, Cmbl, Acsl1, Apoc1, Kank1, Suclg1, Slc19a2, Ca3, Grhpr, Tspan12, Prkd3, Mogs, Pklr, Tmem256, Fndc3a, Erlin1, Zfp36l1, Pdk1, Bkgd, Dram2, Pkdcc, Abcc6, Psmc2, Map2k5, SULT1C1,
Nrep, Gamt, Mpc1, Nit2, Kat2b, Mrpl15, P4hb, Alcam, Acadm, Clu, Eef2, Gk, Alb, Agpat2, Katnbl1, Gnpnat1, Lcat, Slc25a25, Ttn, Inmt, Atp5f1d, Hadh, Ninj1, Nr1h4, Serpina3m,
Tent2, Serpina3c, Adh1c, Insig2, Selenof, Gbe1

Gene list: Cholecalciferol-8 mg/kg in CMC-Rat-Liver-1d
